# Kmt2D-Deficient Atdc5 Chondrocytes Undifferentiated GSE129365 1

Organism: Mus musculus
Source: Enrichr library RNAseq Automatic GEO Signatures Mouse
Set type: genes differentially expressed between conditions of a GEO RNA-seq study

Up-regulated or higher (250):
2310030G06Rik, Abca9, Abcb9, Abcd2, Abi3, Acacb, Acot11, Acsf2, Adamts14, Adamtsl2, Adcy5, Aff3, Agrn, Agt, Ahdc1, AI467606, Ajm1, Akap6, Aldh1l1, Antxr1, Anxa4, Arap1, Arf5, Armcx1, Atosa,
Atp12a, Atp6v0a4, Atp7a, Atp7b, BC035947, BC147527, Bcl9, Bglap, Bicc1, Blmh, Blvrb, Bmp8a, Bmper, C130050O18Rik, C1qtnf3, Cadm1, Calml4, Camk2b, Capn6, Cd300lb, Cd99l2, Cdc25b, Chmp4b, Chst13, Cpq,
Cpt1c, Crocc2, Cryab, Dact3, Dbi, Dbp, Dennd3, Dhcr7, Dio2, Dixdc1, Dnm1, Efnb1, Egr2, Ehf, Enpp2, Epha8, Esx1, Exoc3l4, Fabp3, Fads1, Fam43a, Fan1, Fbxl2, Fbxl5, Fbxo32,
Fcgrt, Fcsk, Fdft1, Fdps, Fgfr1, Fmod, Foxo3, Fuca2, Fyb1, Gaa, Gale, Gask1a, Gbgt1, Gemin8, Gla, Glb1, Gm15280, GM43738, Gng2, Gngt2, Gper1, Gpr35, Gstm7, Hebp2, Hfe,
Hsd17b10, Hsdl2, Hspb2, Hspb7, Ibsp, Idh1, Ift140, Igfbp4, Igsf1, Il16, Inava, Insig1, Iqsec2, Itga10, Itm2c, Kank4, Kazald1, Kcnh2, Elk1, Kctd14, Laptm4a, Laptm5, Lipc, Lmod3, Lnx1,
Lpar2, Lss, Lyrm4, Map2k6, Marchf10, Mboat2, Mcee, Mef2a, Mertk, Mest, Mgat3, Mgp, Mief2, Mindy4, Msrb2, Myh14, Myo1b, Naga, Ndufa6, Ndufa7, Ndufv3, Nes, Neu1, Nhsl1, Nkiras1,
Nod1, Nostrin, Notch1, Ogdh, Pbx2, Pcyt2, Pdia4, Pfkm, Pfkp, Phospho1, Phyh, Pknox2, Plcl2, Plekha6, Plekhh3, Pls1, Pomgnt2, Pou6f1, Ppm1l, Prss35, Ptch1, Ptgis, Pth1r, Tns1, Rapgef3,
Rcor2, Rerg, Rgma, Rassf4, Rita1, Rnd2, Rnf17, Rragd, Rsph3b, Rtkn, Runx2, Rybp, S100b, Satb1, Scara5, Scd1, Scd2, Scn1a, Scn3a, Sel1l3, Selenbp1, Selenoh, Selenop, Selenow, Septin9,
Sertad3, Sesn1, Sesn3, Aig1, Sft2d2, Sgcg, Sh3bp2, Sh3pxd2b, Shc1, Slc1a2, Slc25a28, Slc25a35, Slc36a2, Slc37a3, Slc60a2a, Slc6a2, Slc8b1, Smpd3, Snx30, Acat2, Spag1, Spry3, Srebf2, Ssr3, Steap3,
Syt3, Tenm4, Tet1, Tifa, Tiparp, Tmem119, Tmem218, Tmem229b, Tmt1a, Tnni2, Tns2, Tpcn1, Trib2, Tvp23b, Txlnb, Ube2ql1, Ulk4, Wdr91, Wnk2, Wnt5a, Ypel2, Ywhaq, Zbtb7b, Zbtb7c, Zfp217

Down-regulated or lower (250):
2410002F23Rik A930002H24Rik Abce1 Abtb3 Actb Actg1 Actn1 Acvr1 Adamtsl3 Adgrl2 Adgrl4 Aebp2 Agps Ajuba Amotl2 Anxa1 Arglu1 Arhgap11a Arl5a Arpc4 Atn1 Atoh8 Atp13a3 Atxn1 Atxn7
Bod1l Brcc3 Brpf3 Cald1 Cap2 Ccdc134 Ccdc9b Ccn1 Ccn2 Cdc14b Cdc42bpa Celf1 Cemip Cert1 Cfap157 Cited2 Clcf1 Cnn2 Crim1 Cux1 Ddah1 Ddx21 Ddx27 Denr Dgcr8
Diaph3 Dlx1 Dlx2 Dnah17 Dpp9 Dpy19l1 Dpysl3 Dstn Dusp10 Eaf1 Eif3j2 Eif6 Elovl7 Emd En2 Enc1 Epb41l1 Epc2 Epha2 Esf1 Exosc2 Far2 Fermt2 Fez2 Filip1l
Flna Frmd6 Fstl1 Fyn Gatc Gdnf GM10718 GM10719 GM10801 Gm17131 GM21738 Gm42669 Gm42785 Gm42857 Gm43540 Gm44578 Gm45038 Gpc6 Gpr161 Gpr176 Gprin3 Grk4 Grk6 Hdgfl3 Heatr1
Hipk3 Hs3st3b1 Hsph1 Iba57 Il1r1 Il6st Inhba Irs2 Kalrn Kcnf1 Kctd5 Kctd6 Kdm8 Klf16 Klf6 Kpna4 Large1 Lgr6 Lims1 Lrp11 Ltbp1 Lurap1l Ly75 Man1a2 Man2a1
Maoa Map3k3 Map6 Mbnl1 Med12l Mettl1 Mfhas1 Msrb3 Myh9 Myl6 Myo1c Nat10 Ncs1 Nexn Nfkbiz Ngf Nipal1 Nipbl Noc3l Nol8 Npas4 Nrg1 Nsmce3 Nubp2 Orai2
Pakap Palld Pappa Paxbp1 Pcdh18 Pcdh19 Pdlim1 Pdlim5 Pdlim7 Peg10 Phf20l1 Pik3c2a Plcb4 Plxna1 Pmepa1 Pmm2 Pom121 Ppig Ppp1r13l Ppp1r18 Prdm16 Prss46 Ptbp2 Ptgs2 Ptprd
Ptrh1 Pus7 Pwp2 Qser1 Rab23 Rbm19 Rel Relb Ret Rgs4 Rin1 Rras2 Rrm1 Rrp12 Rtn4 S100a11 Serpine1 Setbp1 Sgk1 Skil Smad6 Smad7 Smad9 Smarca5 Snai2
Sntg1 Snx18 Srf Srsf10 Stag1 Stbd1 Styk1 Styx-ps Svep1 Swap70 Syde2 Syn3 Tbx15 Tead1 Tfrc Tgfb1i1 Thbs1 Timp3 Tmem123 Tmem130 Tmem245 Tmem260 Tmem64 Tmem72 Tmod2
Tmod3 Tmsb4x Tnfrsf12a Tnrc6a Tpm4 Trac Trio Trir Trmt1 Trmt6 Trmt61a Tubb6 Uhmk1 Usp12 Utp20 Vcl Vim Wdr1 Wdr4 Wipf1 Wls Wwc2 Zfp462 Zfp644 Zyx

Study: GSE129365
